Organism: Homo sapiens
Source: Harmonizome dataset NIBR DRUG-seq U2OS MoA Box Gene Expression Profiles
Set type: drug perturbation
Association: gene-drug perturbation associations by differential expression of gene following drug perturbation
Measurement: gene expression by RNA-seq

Increased expression (5):
NT5C, RPS14, APRT, RPS27, RHOG

Gene list: AE-10-FH02_0.1uM
Dose=0.1uM, Baz2-icr, Dual BAZ2A/BAZ2B inhibitor;BAZ2A, BAZ2B dual inhibitor targeting BAZ2A, BAZ2B (Novartis, 91654625)
Link: https://pubchem.ncbi.nlm.nih.gov/compound/91654625
